# Rimcazole

Organism: Homo sapiens
Source: Enrichr library LINCS L1000 Chem Pert Consensus Sigs
Set type: genes differentially expressed after treatment with a drug or compound
Resource: https://maayanlab.cloud/sigcom-lincs/#/Download

Up-regulated or higher (247):
AACS, ACACA, ACAT2, ACLY, ACP6, ACSL1, ACSL3, ACSM3, ACTN1, ADGRE5, AK4, AKAP8L, AKR1A1, AKR1C3, ALB, ALCAM, ALDH3A2, ALDOC, ANKRD10, ANO10, ARG2, ARHGEF18, ASL, AZGP1, BACE2,
BASP1, BEX1, BLNK, BLVRB, BNIP3L, C7, CAPG, CCL2, CCNA1, CCND2, CCNG2, CD200, CDC42EP3, CDS2, CEACAM6, CEMIP, CETN2, CFD, CHST2, CKB, CLC, CORO1B, CPA3, CPB1, CPD,
CPE, CRYBG1, CST3, CSTA, CTSA, CTSG, CUL4B, CXCL11, CXCL12, CXCL13, CXCL9, CYBB, CYP51A1, DAB2, DACH1, DBI, DCXR, DDAH2, DEFB1, DHCR24, DHCR7, DMXL2, DPYSL2, DRAM1, EBP,
ECM1, ELOVL6, EMP3, EMX2, ENO2, ENPP2, EPHB4, EPHX1, ERG28, ERGIC3, FADS1, FADS2, FAM50A, FASN, FAXDC2, FCGR2C, FDFT1, FDPS, FGF13, FGG, FILIP1L, FOXO4, FZD5, G6PD, GABRE,
GALNT6, GATA6, GLUL, GNPDA1, GPNMB, GPR137B, GRN, GSTA1, GULP1, GUSB, HBP1, HEPH, HLA-DPA1, HMG20B, HMGCR, HMGCS1, HPCAL1, HPGD, HSD11B1, HSD17B7, HSPA6, IDH1, IDI1, IGFBP2, IGFBP5,
IKZF1, IL10RB, IL17RA, INSIG1, JUND, KCNMA1, KCNN4, KLK6, KMO, KRT18, LBH, LDLR, LDOC1, LGALS3BP, LIPA, LPIN1, LSM5, LSS, LYN, LYST, MAF, MAFB, MAN2A1, ME1, MEIS1,
MGAM, MGAT4B, MGLL, MS4A3, MS4A6A, MSMO1, MTMR11, MUC1, MVD, MYO1D, NDRG1, NDRG3, NEFH, NEU1, NPC2, NQO1, NRP1, NSDHL, NTS, NUPR1, OPN3, PCLO, PCNA, PCP4, PCYT2,
PDGFC, PDZK1IP1, PEG10, PGD, PNMA2, PNPLA3, POR, PRG2, PRSS8, PRUNE2, PSAP, QPRT, RAB13, RBCK1, RBPMS, RIPK4, RNASE1, RNASE2, RNASE3, RNASE6, RNF130, RPS4Y1, RRAGC, SC5D, SCAND1,
SCD, SCPEP1, SDC4, SELENOP, SERPINA1, SERPINB2, SERPINE2, SLC25A1, SLC2A6, SLC37A4, SLC6A8, SLCO4C1, SPARC, SPRED2, SQLE, SQSTM1, SRD5A1, SREBF2, STC1, TARP, TBC1D9, TBL1X, TCN1, TECR, TFPI,
TGM2, TIMP1, TKT, TLR4, TM7SF2, TMEM135, TMEM187, TMEM97, TNFRSF11B, TNNT1, TPSAB1, TPSB2, TRIP6, TSC22D3, TSPAN8, VAT1, WBP2, WLS, WT1, ZNF395, ZNF91, ZSWIM8

Down-regulated or lower (245):
GPX7, GJA1, PTP4A1, ABITRAM, MXRA5, PTPRZ1, EAPP, FRZB, E2F2, LIMS1, ARMCX2, PIAS2, PPBP, APIP, RELB, FOXF2, NUDT9, SRM, HEY1, MT1HL1, MFNG, ETNK1, LY75, RPS26, ADO,
NVL, ID3, ASPN, PBK, LPL, NELL2, SERPINA3, MRPL16, PPARG, SMC5, MLLT11, FAM120A, CXCL2, RRS1, SLC26A2, ANOS1, CDK2AP1, RSL24D1, PPIB, IDE, CEBPZ, POSTN, MTDH, FABP4, AK1,
PLCL2, LY6D, POLE3, ADAM8, SCRG1, KRT7, VEGFD, BAMBI, SIK1, SERPINB9, RBP1, ALDH5A1, CD1B, FZD6, FKBP11, TWF1, GOLT1B, SDC2, PTS, MMP12, PRPF19, ZEB1, CD1A, MT1X, ELF5,
XYLT1, TMEM70, CXCL5, WDR7, RBBP8, EDN3, DDX21, MORC4, SMYD2, SELENOW, MYBPC1, RCAN1, CAPRIN2, UPK1B, OGFRL1, ENTPD4, PSAT1, SLC20A1, CTSE, SCUBE2, COL11A1, PALLD, HACD3, ATF3, THBS4,
CRIP1, ME2, RADX, METAP2, ACTG2, ETS1, LAMP3, HIGD1A, BTBD1, KLF10, RGCC, PLA2G2A, LAMC2, NTRK2, DEGS1, ABCC5, CXADR, DNAJC10, CCDC68, FBXO11, MT1H, WBP11, YRDC, HOXC10, TXNDC15,
ARPC5L, RIOX2, PTCH1, SHC1, CADM1, MECOM, TASOR2, TSPYL5, MRPL42, DLC1, FOXE1, ASCL1, GALC, PMP2, TP63, MYCBP, CYP24A1, E2F3, CXCL1, PDHX, CLCA4, KRT5, MT1M, CCN2, VRK2,
UCHL1, HBB, ASS1, MYBL1, ID1, RCN2, SLC25A32, CREM, KRT17, NOLC1, CSGALNACT1, DNM1L, OXA1L, SH3BGR, COMP, PNO1, CRABP1, MT1G, AREG, CRLF1, YTHDF2, TCIM, PNMA8A, ECPAS, NR4A2,
MIA, ZBTB20, ZNF331, HOMER1, ATP1B3, TSPAN13, CYBA, JCHAIN, FKBP1B, MAOB, ANXA10, KRT13, ITGA6, EGR2, PPIF, CCN1, PRPF4, PLAAT1, TFF3, BMP7, BAG2, GAL, SPP1, DSP, BMP6,
MAP2K6, CRYAB, ZNF518A, CYP26B1, TSLIG3A, CD93, FAM216A, CPSF6, GPER1, CCDC86, BTG3, SERPINB5, CXCL3, EPCAM, KRT14, SIX1, NID2, STRAP, RTCA, PRMT3, TESC, EN1, SGCB, CXCL8, MT1E,
HBEGF, FXR1, VTCN1, F2RL1, METRN, FABP5, UCK2, TFRC, PFN2, LRRN3, BIRC2, ACTA2, MT1F, KRT23, ATR, BCAS2, ADCY7, MELK, CLDN1, EMP1
